Edoxaban (tosylate monohydrate)_COLO 205
Homo sapiens, Harmonizome dataset Tahoe Therapeutics Tahoe 100M Perturbation Atlas

Edoxaban (tosylate monohydrate) perturbation in COLO 205 cell line (Tahoe Therapeutics)

Set type: drug perturbation
Association: gene-drug perturbation associations by differential expression of gene following drug perturbation
Measurement: gene expression by RNA-seq

Increased expression (100):
- MYH9 (myosin heavy chain 9)
- HSP90B1 (heat shock protein 90 beta family member 1)
- PHF3 (PHD finger protein 3)
- SYNE2 (spectrin repeat containing nuclear envelope protein 2)
- ARGLU1 (arginine and glutamate rich 1)
- TRIO (trio Rho guanine nucleotide exchange factor)
- HSPA5 (heat shock protein family A (Hsp70) member 5)
- ATP1B1 (ATPase Na+/K+ transporting subunit beta 1)
- ZMYND8 (zinc finger MYND-type containing 8)
- DSPP (dentin sialophosphoprotein)
- LYZ (lysozyme)
- PLOD2 (procollagen-lysine,2-oxoglutarate 5-dioxygenase 2)
- APOL1 (apolipoprotein L1)
- ASPH (aspartate beta-hydroxylase)
- CANX (calnexin)
- PTMA (prothymosin alpha)
- ARHGAP26 (Rho GTPase activating protein 26)
- UBR2 (ubiquitin protein ligase E3 component n-recognin 2)
- ABHD2 (abhydrolase domain containing 2, acylglycerol lipase)
- PGK1 (phosphoglycerate kinase 1)
- AGAP1 (ArfGAP with GTPase domain, ankyrin repeat and PH domain 1)
- STS (steroid sulfatase)
- AHNAK (AHNAK nucleoprotein)
- P4HA1 (prolyl 4-hydroxylase subunit alpha 1)
- HNRNPA2B1 (heterogeneous nuclear ribonucleoprotein A2/B1)
- PRKCA (protein kinase C alpha)
- PRELID2 (PRELI domain containing 2)
- FNDC3B (fibronectin type III domain containing 3B)
- EGLN3 (egl-9 family hypoxia inducible factor 3)
- DSCAM (DS cell adhesion molecule)
- KIF16B (kinesin family member 16B)
- MBNL2 (muscleblind like splicing regulator 2)
- FAT1 (FAT atypical cadherin 1)
- SORBS1 (sorbin and SH3 domain containing 1)
- GBE1 (1,4-alpha-glucan branching enzyme 1)
- SRRM2 (serine/arginine repetitive matrix 2)
- EPSTI1 (epithelial stromal interaction 1)
- BICRAL (BICRA like chromatin remodeling complex associated protein)
- ATP2C2 (ATPase secretory pathway Ca2+ transporting 2)
- NPSR1 (neuropeptide S receptor 1)
- NR6A1 (nuclear receptor subfamily 6 group A member 1)
- GMDS (GDP-mannose 4,6-dehydratase)
- ENO1 (enolase 1)
- LPP (LIM domain containing preferred translocation partner in lipoma)
- NT5C3A (5'-nucleotidase, cytosolic IIIA)
- UBAC2 (UBA domain containing 2)
- GRK3 (G protein-coupled receptor kinase 3)
- BTBD9 (BTB domain containing 9)
- HNRNPU (heterogeneous nuclear ribonucleoprotein U)
- PCK1 (phosphoenolpyruvate carboxykinase 1)
- CALR (calreticulin)
- AFF1 (ALF transcription elongation factor 1)
- ERCC5 (ERCC excision repair 5, endonuclease)
- MLPH (melanophilin)
- AHI1 (Abelson helper integration site 1)
- RAD51B (RAD51 paralog B)
- IGF1R (insulin like growth factor 1 receptor)
- DHRS3 (dehydrogenase/reductase 3)
- MSI2 (musashi RNA binding protein 2)
- APP (amyloid beta precursor protein)
- RNF149 (ring finger protein 149)
- ERRFI1 (ERBB receptor feedback inhibitor 1)
- TMSB4X (thymosin beta 4 X-linked)
- KDM3A (lysine demethylase 3A)
- B4GALT5 (beta-1,4-galactosyltransferase 5)
- PLA2G2A (phospholipase A2 group IIA)
- PACSIN2 (protein kinase C and casein kinase substrate in neurons 2)
- ARFGEF2 (ARF guanine nucleotide exchange factor 2)
- DDX60 (DExD/H-box helicase 60)
- CMIP (c-Maf inducing protein)
- PARP4 (poly(ADP-ribose) polymerase family member 4)
- ZMYM2 (zinc finger MYM-type containing 2)
- TSC22D1 (TSC22 domain family member 1)
- NEDD9 (neural precursor cell expressed, developmentally down-regulated 9)
- PATJ (PATJ crumbs cell polarity complex component)
- TXNIP (thioredoxin interacting protein)
- JMJD1C (jumonji domain containing 1C)
- MXI1 (MAX interactor 1, dimerization protein)
- YWHAZ (tyrosine 3-monooxygenase/tryptophan 5-monooxygenase activation protein zeta)
- ZNF638 (zinc finger protein 638)
- LRBA (LPS responsive beige-like anchor protein)
- ABCA1 (ATP binding cassette subfamily A member 1)
- GNPDA1 (glucosamine-6-phosphate deaminase 1)
- RALGAPA2 (Ral GTPase activating protein catalytic subunit alpha 2)
- SIPA1L1 (signal induced proliferation associated 1 like 1)
- CLTC (clathrin heavy chain)
- PDIA4 (protein disulfide isomerase family A member 4)
- RBM26 (RNA binding motif protein 26)
- DSCAML1 (DS cell adhesion molecule like 1)
- NFE2L1 (NFE2 like bZIP transcription factor 1)
- ATXN1 (ataxin 1)
- TM9SF2 (transmembrane 9 superfamily member 2)
- CCDC146 (coiled-coil domain containing 146)
- SRSF1 (serine and arginine rich splicing factor 1)
- EPB41L1 (erythrocyte membrane protein band 4.1 like 1)
- BNIP3L (BCL2 interacting protein 3 like)
- EPCAM (epithelial cell adhesion molecule)
- MUC20 (mucin 20, cell surface associated)
- STYXL2 (serine/threonine/tyrosine interacting like 2)
- MCTP2 (multiple C2 and transmembrane domain containing 2)

Decreased expression (100):
EGR1, GAPDH, LMO7, ANXA2, C6orf132, MYO1E, MACC1, B2M, LCN2, RAB7A, MX2, CPEB4, CCNL1, VCL, VMP1, STAT3, TJP1, IRF1, LOC102724023, CLDN4, FTL, SPTBN1, ERN1, PLSCR1, IFI6,
POTEF, RIGI, TNFRSF21, NFKBIZ, TNFRSF10B, PERP, SPRED2, FTH1, SIPA1L2, RPL35A, STK24, LRCH1, SHB, SP100, PTBP3, MT2A, RPLP1, NT5C2, GPRC5A, TRIB1, SNTB1, CST3, INTS6, AREG, TMSB10,
ARIH1, MCTP1, NAMPT, HLA-B, NFAT5, ERBIN, ARID4B, FOXO3, RPL23, S100A10, BLZF1, UFM1, PMP22, P4HB, CTNNB1, SERPINB1, TMEM165, SLC12A2, RPS6, SLC7A1, NRIP1, ATP5F1B, IFI27, KIAA1217, MX1,
RPLP2, BCL2L1, DDIT3, YAP1, CXCL8, EPS8, BPTF, TC2N, ZC3HAV1, EML4, SOX9, HM13, UBE2B, RPL31, EFNB2, RPS27, KLF6, MAN1A1, IFIT3, ZSWIM6, MCU, EXT1, GAREM1, TRIM25, CYSTM1
